# AA-48-GT70_0.01uM

Organism: Homo sapiens
Source: Harmonizome dataset NIBR DRUG-seq U2OS MoA Box Gene Expression Profiles
Set type: drug perturbation
Association: gene-drug perturbation associations by differential expression of gene following drug perturbation
Measurement: gene expression by RNA-seq

Dose=0.01uM, 1-[(6-Aminopyridin-3-yl)methyl]-3-[4-[(1,3-dioxoisoindol-2-yl)methyl]phenyl]urea, NAMPT Inhibitor targeting NAMPT (Novartis, 145965564)

Increased expression (1):
- RPL31 (ribosomal protein L31)

Decreased expression (1):
RPL11

Link: https://pubchem.ncbi.nlm.nih.gov/compound/145965564
